Organism: Homo sapiens
Source: Harmonizome dataset Tahoe Therapeutics Tahoe 100M Perturbation Atlas
Set type: drug perturbation
Association: gene-drug perturbation associations by differential expression of gene following drug perturbation
Measurement: gene expression by RNA-seq

Increased expression (100):
- UACA (uveal autoantigen with coiled-coil domains and ankyrin repeats)
- TRIO (trio Rho guanine nucleotide exchange factor)
- GBE1 (1,4-alpha-glucan branching enzyme 1)
- CXCL8 (C-X-C motif chemokine ligand 8)
- PLOD2 (procollagen-lysine,2-oxoglutarate 5-dioxygenase 2)
- FAM13A (family with sequence similarity 13 member A)
- ANKRD12 (ankyrin repeat domain 12)
- ERRFI1 (ERBB receptor feedback inhibitor 1)
- FNDC3B (fibronectin type III domain containing 3B)
- P4HA1 (prolyl 4-hydroxylase subunit alpha 1)
- PPFIBP1 (PPFIB scaffold protein 1)
- NPM1 (nucleophosmin 1)
- ASPH (aspartate beta-hydroxylase)
- CD44 (CD44 molecule (IN blood group))
- AHNAK (AHNAK nucleoprotein)
- NGLY1 (N-glycanase 1)
- TAS2R14 (taste 2 receptor member 14)
- HSPA5 (heat shock protein family A (Hsp70) member 5)
- CD109 (CD109 molecule)
- TOP2A (DNA topoisomerase II alpha)
- MATR3 (matrin 3)
- SPAG9 (sperm associated antigen 9)
- PTPN14 (protein tyrosine phosphatase non-receptor type 14)
- MYOF (myoferlin)
- JARID2 (jumonji and AT-rich interaction domain containing 2)
- AKAP12 (A-kinase anchoring protein 12)
- UBR5 (ubiquitin protein ligase E3 component n-recognin 5)
- ELL2 (elongation factor for RNA polymerase II 2)
- HSP90B1 (heat shock protein 90 beta family member 1)
- CEP350 (centrosomal protein 350)
- OGA (O-GlcNAcase)
- HSP90AB1 (heat shock protein 90 alpha family class B member 1)
- TTC3 (tetratricopeptide repeat domain 3)
- MAP4K4 (mitogen-activated protein kinase kinase kinase kinase 4)
- RFX8 (regulatory factor X8)
- PCBP3 (poly(rC) binding protein 3)
- BCAT1 (branched chain amino acid transaminase 1)
- SIPA1L3 (signal induced proliferation associated 1 like 3)
- PTPN12 (protein tyrosine phosphatase non-receptor type 12)
- GLIS3 (GLIS family zinc finger 3)
- UBA6 (ubiquitin like modifier activating enzyme 6)
- TM9SF3 (transmembrane 9 superfamily member 3)
- RBPJ (recombination signal binding protein for immunoglobulin kappa J region)
- PTPRM (protein tyrosine phosphatase receptor type M)
- NAV2 (neuron navigator 2)
- PJA2 (praja ring finger ubiquitin ligase 2)
- MYO10 (myosin X)
- CALU (calumenin)
- GOLGA4 (golgin A4)
- LRRFIP1 (LRR binding FLII interacting protein 1)
- CDH13 (cadherin 13)
- HIVEP2 (HIVEP zinc finger 2)
- ETS1 (ETS proto-oncogene 1, transcription factor)
- LDHA (lactate dehydrogenase A)
- SUCO (SUN domain containing ossification factor)
- PRELID2 (PRELI domain containing 2)
- PTK2 (protein tyrosine kinase 2)
- CANX (calnexin)
- GRB10 (growth factor receptor bound protein 10)
- COPB1 (coat protein complex I subunit beta 1)
- KLF7 (KLF transcription factor 7)
- FNIP1 (folliculin interacting protein 1)
- MAP3K2 (mitogen-activated protein kinase kinase kinase 2)
- NBAS (NBAS subunit of NRZ tethering complex)
- TNIP1 (TNFAIP3 interacting protein 1)
- HSPD1 (heat shock protein family D (Hsp60) member 1)
- CLTC (clathrin heavy chain)
- MORF4L2 (mortality factor 4 like 2)
- PDIA3 (protein disulfide isomerase family A member 3)
- UBE2D3 (ubiquitin conjugating enzyme E2 D3)
- SETD5 (SET domain containing 5)
- PRRC2C (proline rich coiled-coil 2C)
- RRM2 (ribonucleotide reductase regulatory subunit M2)
- ACBD3 (acyl-CoA binding domain containing 3)
- SEPTIN2 (septin 2)
- HELZ (helicase with zinc finger)
- SBF2 (SET binding factor 2)
- YWHAZ (tyrosine 3-monooxygenase/tryptophan 5-monooxygenase activation protein zeta)
- KDM2A (lysine demethylase 2A)
- RBM39 (RNA binding motif protein 39)
- BTAF1 (B-TFIID TATA-box binding protein associated factor 1)
- ZNF292 (zinc finger protein 292)
- RB1CC1 (RB1 inducible coiled-coil 1)
- NAMPT (nicotinamide phosphoribosyltransferase)
- INHBA (inhibin subunit beta A)
- SYAP1 (synapse associated protein 1)
- CLIP4 (CAP-Gly domain containing linker protein family member 4)
- ZFC3H1 (zinc finger C3H1-type containing)
- BRWD1 (bromodomain and WD repeat domain containing 1)
- CLEC1B (C-type lectin domain family 1 member B)
- HNRNPU (heterogeneous nuclear ribonucleoprotein U)
- COL6A3 (collagen type VI alpha 3 chain)
- HDLBP (high density lipoprotein binding protein)
- DCBLD2 (discoidin, CUB and LCCL domain containing 2)
- PSMD14 (proteasome 26S subunit, non-ATPase 14)
- STC1 (stanniocalcin 1)
- ARID4B (AT-rich interaction domain 4B)
- IL1RAPL1 (interleukin 1 receptor accessory protein like 1)
- CAMTA1 (calmodulin binding transcription activator 1)
- BACE2 (beta-secretase 2)

Decreased expression (100):
- GAPDH (glyceraldehyde-3-phosphate dehydrogenase)
- NDRG1 (N-myc downstream regulated 1)
- EGR1 (early growth response 1)
- SERPINE1 (serpin family E member 1)
- ACTG1 (actin gamma 1)
- IGF2 (insulin like growth factor 2)
- COL6A1 (collagen type VI alpha 1 chain)
- TMSB10 (thymosin beta 10)
- MT2A (metallothionein 2A)
- TPT1 (tumor protein, translationally-controlled 1)
- HMGA2 (high mobility group AT-hook 2)
- FTL (ferritin light chain)
- ENO2 (enolase 2)
- COL6A2 (collagen type VI alpha 2 chain)
- RPL35A (ribosomal protein L35a)
- P4HB (prolyl 4-hydroxylase subunit beta)
- TGFBI (transforming growth factor beta induced)
- FOSB (FosB proto-oncogene, AP-1 transcription factor subunit)
- RPS16 (ribosomal protein S16)
- RPS29 (ribosomal protein S29)
- VEGFA (vascular endothelial growth factor A)
- SLC2A3 (solute carrier family 2 member 3)
- FLNA (filamin A)
- PLAUR (plasminogen activator, urokinase receptor)
- RPLP1 (ribosomal protein lateral stalk subunit P1)
- ACTN4 (actinin alpha 4)
- ITGA3 (integrin subunit alpha 3)
- COL1A1 (collagen type I alpha 1 chain)
- RPS3 (ribosomal protein S3)
- FOSL1 (FOS like 1, AP-1 transcription factor subunit)
- TIMP1 (TIMP metallopeptidase inhibitor 1)
- PTPRG (protein tyrosine phosphatase receptor type G)
- BICD1 (BICD cargo adaptor 1)
- MRC2 (mannose receptor C-type 2)
- POTEF (POTE ankyrin domain family member F)
- CCND1 (cyclin D1)
- RPS13 (ribosomal protein S13)
- RPL34 (ribosomal protein L34)
- RPL19 (ribosomal protein L19)
- AGRN (agrin)
- PHLDA1 (pleckstrin homology like domain family A member 1)
- HLA-B (major histocompatibility complex, class I, B)
- RPS14 (ribosomal protein S14)
- FTH1 (ferritin heavy chain 1)
- RPS6 (ribosomal protein S6)
- RPL31 (ribosomal protein L31)
- RHOA (ras homolog family member A)
- CTSB (cathepsin B)
- NALF1 (NALCN channel auxiliary factor 1)
- IGFBP3 (insulin like growth factor binding protein 3)
- SLCO4A1 (solute carrier organic anion transporter family member 4A1)
- RPS10 (ribosomal protein S10)
- PLEC (plectin)
- MCL1 (MCL1 apoptosis regulator, BCL2 family member)
- ICAM1 (intercellular adhesion molecule 1)
- RPL7A (ribosomal protein L7a)
- MPRIP (myosin phosphatase Rho interacting protein)
- RPL15 (ribosomal protein L15)
- HSP90AA1 (heat shock protein 90 alpha family class A member 1)
- RPS20 (ribosomal protein S20)
- TIMP2 (TIMP metallopeptidase inhibitor 2)
- THBS1 (thrombospondin 1)
- S100A10 (S100 calcium binding protein A10)
- SPTBN1 (spectrin beta, non-erythrocytic 1)
- RPL37A (ribosomal protein L37a)
- CLIC4 (CLIC family member 4)
- RYBP (RING1 and YY1 binding protein)
- PFKFB4 (6-phosphofructo-2-kinase/fructose-2,6-biphosphatase 4)
- TRA2B (transformer 2 beta homolog)
- EEF2 (eukaryotic translation elongation factor 2)
- BSG (basigin (Ok blood group))
- YAP1 (Yes1 associated transcriptional regulator)
- HMGA1 (high mobility group AT-hook 1)
- SPARC (secreted protein acidic and cysteine rich)
- RPL23 (ribosomal protein L23)
- RPS19 (ribosomal protein S19)
- VDAC1 (voltage dependent anion channel 1)
- MAGI2 (membrane associated guanylate kinase, WW and PDZ domain containing 2)
- MAP4 (microtubule associated protein 4)
- RPL9 (ribosomal protein L9)
- IMMP2L (inner mitochondrial membrane peptidase subunit 2)
- RPLP2 (ribosomal protein lateral stalk subunit P2)
- RPS23 (ribosomal protein S23)
- RPS12 (ribosomal protein S12)
- TBCA (tubulin folding cofactor A)
- MSN (moesin)
- IER3 (immediate early response 3)
- SH2B3 (SH2B adaptor protein 3)
- INTS6 (integrator complex subunit 6)
- LPP (LIM domain containing preferred translocation partner in lipoma)
- MBD5 (methyl-CpG binding domain protein 5)
- RPL38 (ribosomal protein L38)
- BRD4 (bromodomain containing 4)
- POLR2A (RNA polymerase II subunit A)
- PDE8A (phosphodiesterase 8A)
- LRRC23 (leucine rich repeat containing 23)
- ADM (adrenomedullin)
- RAB7A (RAB7A, member RAS oncogene family)
- RPS21 (ribosomal protein S21)
- DEPP1 (DEPP autophagy regulator 1)

Gene list: Benproperine (phosphate)_HOP62
Benproperine (phosphate) perturbation in HOP62 cell line (Tahoe Therapeutics)
